# CPC003 VCAP 24H-n- (2-aminoethyl)-4-chlorobenzamide (ro-16-6491)-10.0

Organism: Homo sapiens
Source: Enrichr library LINCS L1000 Chem Pert
Set type: genes differentially expressed after treatment with a drug or compound
Resource: https://clue.io/

Up-regulated or higher (83):
- ABI2 (abl interactor 2)
- ACAA2 (acetyl-CoA acyltransferase 2)
- ADAT1 (adenosine deaminase tRNA specific 1)
- AKIRIN2-AS1
- AKR1A1 (aldo-keto reductase family 1 member A1)
- ALPK1 (alpha kinase 1)
- APOOL (apolipoprotein O like)
- ARID4B (AT-rich interaction domain 4B)
- ASB4 (ankyrin repeat and SOCS box containing 4)
- ATN1 (atrophin 1)
- ATP2B2 (ATPase plasma membrane Ca2+ transporting 2)
- ATP2C1 (ATPase secretory pathway Ca2+ transporting 1)
- BEST2 (bestrophin 2)
- CAD (carbamoyl-phosphate synthetase 2, aspartate transcarbamylase, and dihydroorotase)
- CAST (calpastatin)
- CEP76 (centrosomal protein 76)
- CETN1 (centrin 1)
- CYP1A2 (cytochrome P450 family 1 subfamily A member 2)
- DBP (D-box binding PAR bZIP transcription factor)
- DNMT1 (DNA methyltransferase 1)
- DUSP11 (dual specificity phosphatase 11)
- FLNA (filamin A)
- GNAT1 (G protein subunit alpha transducin 1)
- GNRHR (gonadotropin releasing hormone receptor)
- HNF4A (hepatocyte nuclear factor 4 alpha)
- IFT122 (intraflagellar transport 122)
- IL6ST (interleukin 6 cytokine family signal transducer)
- ITGB3BP (integrin subunit beta 3 binding protein)
- KAZN (kazrin, periplakin interacting protein)
- KCND3 (potassium voltage-gated channel subfamily D member 3)
- KCNK5 (potassium two pore domain channel subfamily K member 5)
- KCNS1 (potassium voltage-gated channel modifier subfamily S member 1)
- KCNS3 (potassium voltage-gated channel modifier subfamily S member 3)
- LAMA5 (laminin subunit alpha 5)
- LAP3 (leucine aminopeptidase 3)
- LMO4 (LIM domain only 4)
- MAMLD1 (mastermind like domain containing 1)
- MAP2K3 (mitogen-activated protein kinase kinase 3)
- MDN1 (midasin AAA ATPase 1)
- MEAK7 (MTOR associated protein MEAK7)
- MLN (motilin)
- MOG (myelin oligodendrocyte glycoprotein)
- MPZL1 (myelin protein zero like 1)
- MSX1 (msh homeobox 1)
- MTCL1 (microtubule crosslinking factor 1)
- MVB12B (multivesicular body subunit 12B)
- MYCBP (MYC binding protein)
- MYO1F (myosin IF)
- NPAS2 (neuronal PAS domain protein 2)
- NPHS1 (NPHS1 adhesion molecule, nephrin)
- NR4A1 (nuclear receptor subfamily 4 group A member 1)
- NRIP3 (nuclear receptor interacting protein 3)
- NUDT7 (nudix hydrolase 7)
- NUDT9 (nudix hydrolase 9)
- OSBPL7 (oxysterol binding protein like 7)
- P2RY13 (purinergic receptor P2Y13)
- PAIP1 (poly(A) binding protein interacting protein 1)
- PARD3 (par-3 family cell polarity regulator)
- PLXNA1 (plexin A1)
- PPFIBP2 (PPFIB scaffold protein 2)
- PPIA (peptidylprolyl isomerase A)
- PPP1R14B (protein phosphatase 1 regulatory inhibitor subunit 14B)
- PRKCH (protein kinase C eta)
- PRKX (protein kinase cAMP-dependent X-linked catalytic subunit)
- PSG3 (pregnancy specific beta-1-glycoprotein 3)
- RACGAP1 (Rac GTPase activating protein 1)
- RBKS (ribokinase)
- RNF167 (ring finger protein 167)
- RPAIN (RPA interacting protein)
- SERPINA6 (serpin family A member 6)
- SFRP1 (secreted frizzled related protein 1)
- SIGLEC8 (sialic acid binding Ig like lectin 8)
- SLC19A4P (solute carrier family 19 member 4, pseudogene)
- SPICE1 (spindle and centriole associated protein 1)
- ST6GAL1 (ST6 beta-galactoside alpha-2,6-sialyltransferase 1)
- TAPBPL (TAP binding protein like)
- TFEB (transcription factor EB)
- TGM2 (transglutaminase 2)
- UGDH (UDP-glucose 6-dehydrogenase)
- VEGFA (vascular endothelial growth factor A)
- WSB1 (WD repeat and SOCS box containing 1)
- YRDC (yrdC N6-threonylcarbamoyltransferase domain containing)
- ZNF821 (zinc finger protein 821)

Down-regulated or lower (64):
- ABHD2 (abhydrolase domain containing 2, acylglycerol lipase)
- ACACA (acetyl-CoA carboxylase alpha)
- ADAR (adenosine deaminase RNA specific)
- ADCK2 (aarF domain containing kinase 2)
- AGXT (alanine--glyoxylate aminotransferase)
- AHNAK (AHNAK nucleoprotein)
- AKR1C1 (aldo-keto reductase family 1 member C1)
- API5 (apoptosis inhibitor 5)
- APRT (adenine phosphoribosyltransferase)
- ARHGAP35 (Rho GTPase activating protein 35)
- ARHGEF2 (Rho/Rac guanine nucleotide exchange factor 2)
- ARPP19 (cAMP regulated phosphoprotein 19)
- ATG3 (autophagy related 3)
- ATP2B1 (ATPase plasma membrane Ca2+ transporting 1)
- ATP6V0A2 (ATPase H+ transporting V0 subunit a2)
- B9D2 (B9 domain containing 2)
- BABAM2 (BRISC and BRCA1 A complex member 2)
- BCLAF1 (BCL2 associated transcription factor 1)
- BGN (biglycan)
- BLZF1 (basic leucine zipper nuclear factor 1)
- BRF1 (BRF1 general transcription factor IIIB subunit)
- CACNB1 (calcium voltage-gated channel auxiliary subunit beta 1)
- CCL5 (C-C motif chemokine ligand 5)
- CD47 (CD47 molecule)
- CD55 (CD55 molecule (Cromer blood group))
- CD7 (CD7 molecule)
- CDC42BPA (CDC42 binding protein kinase alpha)
- CDK1 (cyclin dependent kinase 1)
- CELSR3 (cadherin EGF LAG seven-pass G-type receptor 3)
- CMPK1 (cytidine/uridine monophosphate kinase 1)
- CNMD (chondromodulin)
- COL6A1 (collagen type VI alpha 1 chain)
- CPNE3 (copine 3)
- CREBBP (CREB binding lysine acetyltransferase)
- CSPG4 (chondroitin sulfate proteoglycan 4)
- CXXC1 (CXXC finger protein 1)
- DNAH3 (dynein axonemal heavy chain 3)
- DRG1 (developmentally regulated GTP binding protein 1)
- DYRK1B (dual specificity tyrosine phosphorylation regulated kinase 1B)
- EHMT1 (euchromatic histone lysine methyltransferase 1)
- EN1 (engrailed homeobox 1)
- ERG (ETS transcription factor ERG)
- ETV1 (ETS variant transcription factor 1)
- FAM163A (family with sequence similarity 163 member A)
- GGA2 (golgi associated, gamma adaptin ear containing, ARF binding protein 2)
- GRIK1 (glutamate ionotropic receptor kainate type subunit 1)
- H4C4 (H4 clustered histone 4)
- HAX1 (HCLS1 associated protein X-1)
- HLA-DQB2 (major histocompatibility complex, class II, DQ beta 2)
- HSBP1 (heat shock factor binding protein 1)
- IGFBP1 (insulin like growth factor binding protein 1)
- IGFBP2 (insulin like growth factor binding protein 2)
- IL27RA (interleukin 27 receptor subunit alpha)
- KIF18B (kinesin family member 18B)
- PDIA6 (protein disulfide isomerase family A member 6)
- PLXND1 (plexin D1)
- PPAT (phosphoribosyl pyrophosphate amidotransferase)
- PPP2R5A (protein phosphatase 2 regulatory subunit B'alpha)
- QTMAN (queuosine-tRNA mannosyltransferase)
- SPAG1 (sperm associated antigen 1)
- SPP1 (secreted phosphoprotein 1)
- TBP (TATA-box binding protein)
- UBE3C (ubiquitin protein ligase E3C)
- ZWINT (ZW10 interacting kinetochore protein)
